Gene set: TAK-733_RKO
Species: Homo sapiens
Database: Harmonizome dataset Tahoe Therapeutics Tahoe 100M Perturbation Atlas
Description: TAK-733 perturbation in RKO cell line (Tahoe Therapeutics)
Set type: drug perturbation
Association: gene-drug perturbation associations by differential expression of gene following drug perturbation
Measurement: gene expression by RNA-seq

Increased expression (100):
EEF2, FRMD6, PABPC1, SEMA3A, DLC1, HDAC9, IMMP2L, SAMD4A, ABL2, ARHGAP22, HMGA2, NAV2, EXT1, HSP90AB1, ASAP1, FLNB, ZNF438, PRRC2B, EFNB2, MACF1, PHC2, LPP, SET, SRRM2, SLC38A2,
HNRNPA1, PTPRG, EIF4G3, EXOC4, DNAJC5, EEF1A1, PRKDC, VPS13B, HSPA8, ANK2, FRMD4A, ANKRD17, ERC1, SMYD3, INTS6, UAP1, HSPD1, HIVEP2, FLNA, FNIP1, DENND1A, HSPA9, RAD51B, RPL3, FHIT,
HUWE1, HNRNPA2B1, MYH9, ASPH, NABP1, ZSWIM6, GALNT18, TCF12, SND1, LRMDA, APP, ALCAM, CORO1C, NSMCE2, IARS1, BNC2, TRIM44, AGAP1, HERC4, SGMS2, ASAP2, SP100, MCL1, DDX17, RCOR1,
SPTAN1, YWHAE, PUM3, WNK1, DGKI, LARP4B, PBX3, GPHN, CEP250, EIF3A, DYNC1H1, XRN2, BPTF, DOCK1, ANO6, NAV3, FUS, LARGE1, SFPQ, HNRNPU, ZC3H12B, EHMT1, PRRC2A, PITPNC1, SPIDR

Decreased expression (100):
MT2A HSPA5 RPS6 ERO1A TMSB10 HMGA1 RPLP1 GAPDH USP3 S100A2 RBPJ RPLP2 MAP4K5 ZNF292 RTN4 TXNRD1 S100A9 UBA6 RPL35A TIMP1 GNAS RNF19A ADAM9 CAPZA1 RPS19
RLF GLRX MIS18BP1 RNMT CCNL1 NAMPT PFN1 TPD52 FOXO3 RNF145 RPL34 FOSL1 RPL28 RPS16 SEPTIN7 RPL36 NUP58 ELL2 TMEM87A GARS1 ZMYM2 LRRC8C UGCG PNISR RAP1B
TMEM156 S100A6 POLR2A KDM2A TRA2A KDM3A TPX2 DEK SMC4 PIAS1 MTF2 NEMF RPS21 ARID4B FTL UQCRB HLA-A RPL21 MYL12B TPT1 RORA BIRC2 RAB6A RAD21 NEK7
WDR45B BLZF1 RPL23 RBM25 TM9SF3 LCORL PHIP PRKRIP1 RNF24 G2E3 RPL27A GOLGA4 HIF1A SEC24A RBM27 SUCO ZFAND6 MT1X ARF4 RPS20 TBK1 MYL12A VIM GCC2 BRWD3
